Gene list: RVX-208
Species: Homo sapiens
Database: Harmonizome dataset DeepCoverMOA Drug Mechanisms of Action
Link: https://pubchem.ncbi.nlm.nih.gov/compound/135564749
Set type: drug perturbation
Association: gene-small molecule associations by differential expression of gene following small molecule perturbation
Measurement: protein expression by mass spectrometry

High expression (100):
DHRS2, MT2A, AZGP1, MAP2, MIGA2, MT1X, BAIAP3, MT1E, MT1F, TMTC2, RNF19A, LRP10, MLLT3, MT1L, GREB1, H1-0, SLFN5, IRX4, EPPK1, DOP1A, FLNB, ENC1, NEU1, TST, PDE6D,
GCH1, PTK2B, TNFRSF6B, ZER1, KLHL24, KCTD21, CCNDBP1, DCXR, TNFRSF1A, MYBPC1, TSPAN33, CAPN5, H1-10, ABLIM2, ASNS, EFNB2, LAMB2, RPE, ITGB4, CNEP1R1, RMND5B, STXBP1, TNFAIP1, EVI5L, FAM234A,
ABTB3, PLA2G4B, P4HA1, TTC7A, TRPT1, GLRX2, RABIF, HELZ2, TLE1, PRAF2, LRP11, ELL2, DGKQ, DNAL4, HECTD4, TTLL4, KLHL9, APLP2, PEX13, HSBP1, SLC25A30, CASTOR2, RETREG3, SLC1A4, DOP1B,
CEMIP2, PCK2, BBS2, AHNAK, EPG5, OGDH, ALAD, ARSD, NEDD4, NAGK, TAOK3, RTL8C, OSBPL2, BLOC1S4, OPA3, ZNF654, ADIRF, SMTN, HPS4, TAX1BP1, EPM2AIP1, AHNAK2, LRCH4, DLGAP4, CIRBP

Low expression (99):
CYP1A1, SYTL3, ADGRF1, GLI2, NAV3, KLK6, PLD6, HS3ST1, TRIB1, TYRO3, TRAF5, NAV2, TCEA3, SLC38A2, PLIN2, RASSF2, HMGCR, S100A2, ZBTB20, SLC1A3, ERRFI1, ELF1, ODAD2, TRIM16, APOBEC3B,
KITLG, S100A5, FGF2, JADE2, L3MBTL3, ARHGAP28, MTFP1, RNF141, FZD3, FGFBP1, EREG, ZNF618, SERPINC1, OASL, APOBEC3D, SUMF1, MYC, SLC2A3, E2F8, SEMA3B, F3, FAIM, IRS1, ARL14EPL, RAP1GAP,
ELFN1, ACSL5, TNS3, DUSP9, ICAM5, ZC3H12A, CELSR2, NEK3, IVNS1ABP, BMP4, SLC38A5, ATE1, CALHM2, IFRD2, AEN, LRRC45, ELFN2, RCOR2, TRIML2, RAB3IL1, CASP4, HIPK1, RBM47, UBE2E1, ABCC2,
RBPJL, VSNL1, OGFRL1, TCF7L2, ZNF444, IFRD1, SLC6A6, ASIC1, SEMA3A, PTBP2, RCHY1, COX11, MSL3B, PRKX, TNFRSF21, GALNT5, IFIH1, ANO1, ERVMER34-1, CAV2, DONSON, MLKL, APOBEC3G, GTF3C6
